Gene list: Gata6 KO mouse GSE52317 sample 357
Species: Mus musculus
Database: Enrichr library Gene Perturbations from GEO
Study: GSE52317
Set type: genes differentially expressed after knockdown, knockout, mutation or overexpression of the named gene
Resource: http://www.ncbi.nlm.nih.gov/geo/

Up-regulated or higher (314):
Rgs7, Tmem196, Gm20747, Snap91, Krtap4-26, Hsd17b7, Ankrd35, Gm10375, Hcn1, Mmrn1, Scn4b, Nrsn1, Gm20806, Hsph1, Josd2, Mkx, Fap, Rtn4rl1, Ccdc80, Mest, Tgfb2, Kpna2, Or7g27, Cpe, Lrrcc1,
Slc7a1, AK129341, Mr1, Gvin-ps5, Robo2, Ccl21f, N4bp2l2, Drd2, Lpcat2, Hamp, Mfap4, Gm2192, Tspan5, Fam177a, Lbp, Sorcs2, Trappc4, Gm21953, Bbs2, Kcnmb1, Nr4a1, Mgst1, Spta1, Fgl2, Lynx1,
Nppb, Lgr6, Vmn2r48, Cpa3, Fcgr3, Phlda3, Mrap2, Rims2, Rps6ka2, Bmp5, Atp13a3, Gm20852, Vmn2r35, Tmem176b, Lmntd1, Gas5, G530011O06Rik, Plet1, Lce1c, Dsel, Slco1a4, Gm13238, Pisd-ps3, Oas2, 3110040M04Rik,
Nr4a3, Rnasel, Nxpe4, Gm20854, Msantd5f6, Pacsin1, Fv1, Prnd, Pcolce2, Gm14819, Acta1, Myh7, Cyp3a25, Ptprn2, Xirp2, Ppm1e, Pcsk6, Gm3579, Lamc2, Shisa4, Snupn, Or52s6, Hadh, Ssty2, Lce1h,
Gast, Rorb, Tex19.1, Klra3, Snord53, Aurkaip1, Pgap2, Nrn1, Ints7, Klrc2, Klra19, Vash2, H2-Eb1, Sik1, Zfp52, Lmo2, Dpysl3, Gpr137b, Zfp268, Slc9a3, Gm4871, Mfap5, Herc6, Thbs4, Rftn2,
6530402F18Rik, Gm14632, Ctsk, Prxl2b, Akap5, Arl8a, Ifit2, Postn, BC094916, Erdr1x, Enpep, Pde8a, Mir383, Ifit3, Golm2, Col3a1, Zfp986, Tnni3k, Hspe1, Usp40, Abhd16b, Ccdc91, Or7c74, Gm20809, Ccdc68,
Eya1, Vsig4, Gal3st2c, Gm20815, Edn3, LOC100038422, Myl4, Abcb4, Btg2, Krt6a, Hspb1, Fhl3, Man2a2, Lrrc55, Srsy, Nppa, 4930466F19Rik, Nap1l2, Map6, Vmn2r30, Plaat1, Pkig, Myl7, Nek3, Frzb,
Flnc, Vmn2r43, Or10q12, Vmn2r42, Myo7a, Pde7b, Col14a1, D17H6S56E-5, Svep1, Prkcq, Ang, 6430706D22Rik, Atp8a2, Igsf9b, Cd300ld5, Kcna4, Vegfd, Trim12a, B930036N10Rik, Arhgdib, Mir680-2, Sh3gl2, Ier5, H2bc21, Ddhd1,
Akr1b10, Tmem267, Inmt, Ccdc184, H2-Ea, Trpm3, Ifi209, Gm3893, Tmem163, Ifit1, Amot, Gabra1, Or5w22, Kcnj11, BC067074, Gm7609, Otud1, Cilp, 4933409K07Rik, Zfp867, Ptk2b, A730008H23Rik, Atf3, Trap1a, Eif5a2,
Nox4, Lsm3, Six1, Fcrl2, Gm15455, Cd59a, Ccbe1, Arhgef19, Sdc4, Slc16a7, Rab6b, Gbp2b, Zfp697, Ano5, Mir301b, Ccnd2, Adamts20, Kmt2e, Map2k6, Apoa2, Trim5, Ccdc8, Myot, Vmn2r29, Cd9,
Acta2, Fam81a, Msx3, St3gal2, Rell1, Ssty1, Rsph3b, Mir297b, Cnksr1, Tgfb3, Col1a1, Phlda1, Sparc, Sipa1l1, Cd200, Gm20831, Pcp4l1, Col1a2, P4ha1, Pxylp1, 4930578G10Rik, Slit2, Thbs1, Pts, Gvin-ps3,
Niban1, Cwc22, Art4, Tmem109, Gask1b, Mir487b, Clip4, B3galt2, Cyp39a1, Sly, Abca5, Lims2, Gm3892, Nherf4, Asns, Pkdcc, Map1a, Gm20917, Grm1, Trim30d, Cd109, Klra9, Trappc2l, Slc16a12, Slc38a1,
Armh4, Uchl1, H2-T22, Gm20865, Cyfip2, Mybphl, Kctd16, Plekho1, Mcm6, Defb46, Vmn2r34, Astn2, Sprr1a, Nlrc3

Down-regulated or lower (286):
1700001J11Rik, 2010001K21Rik, 2610005L07Rik, 3830403N18Rik, 3830408C21Rik, 4930486L24Rik, 5730471H19Rik, 9330175E14Rik, A530016L24Rik, A930018M24Rik, Abca12, Abcd2, Abhd1, Abhd2, Abracl, Acot1, Acot7, Acsm5, Acss3, Adra1a, AI464131, Akr1b1, Aldh3b3, Amy1, Amy2a4,
Amy2a5, Angpt1, Apol7c, Asb15, Atp10d, Auh, Bambi, BC022713, BC023105, BC026585, Bcat2, Blvrb, Ca3, Cacna1g, Calr4, Ccdc122, Ccn4, Cdh20, Cdk5rap1, Cenpf, Cers6, Ces1d, Cfap300, Cmbl, Cmtm8,
Cnksr3, Colec12, Creg1, Crygd, Csdc2, Ctla4, Cubn, D2hgdh, D7Ertd443e, Ddx59, Ddx60, Defb5, Dglucy, Dhx57, Dnaaf6, Gpt, Echdc1, Efnb3, Egf, Egfbp2, Elovl7, Emp2, Epn3, Esco1, Etfbkmt,
Fah, Fam72a, Fgf14, Fig4, Fign, Fkbp5, Fstl4, Gabrg3, Gbp11, Gcnt1, Gdpd3, Gem, Gm12250, Gm13749, Gm14403, Gm4841, Gm826, Gnb3, Gpr158, Gpr22, Gpr75, Gsta5, Gstm2, Gsto2, Gstp1,
Gstp2, Gzma, H2-L, H2-Q7, H2-T27, Hey2, Hhatl, Hmgcs2, Hp, Ifi202b, Iigp1b, Il15, Impa2, Inpp4b, Irgm2, Isyna1, Itpr2, Kcnd2, Kcne1, Kcnj14, Kcnv2, Klhdc1, Klhl38, Klhl7, Klk1,
Klk1b11, Klk1b21, Klk1b22, Klk1b7-ps, Lad1, Lama5, Lamb3, Lclat1, Lcn2, Lepr, Lgi1, Lmo7, Lrrc15, Lrrc69, Lrtm1, Lvrn, Lyplal1, Maob, Meig1, Mettl21e, Mir202, Mir216b, Mir409, Mir99a, Mirlet7c-1,
Mmp12, Mov10l1, Mpeg1, Mrap, Mrgprh, Mrpl15, Mrpl20, Mrps25, Ms4a6c, Mt2, Mttp, Mylip, Nadk2, Ninj1, Nlrp10, Npl, Nt5c1a, Nt5dc2, Nt5dc3, Nt5e, Ntn1, Ociad2, Or14c40, Or2t43, Or4b1c,
Or4c109, Or5m3b, Or5m9b, Pah, Parvg, Pcdhb12, Pcdhb19, Pcdhb20, Pde1c, Pdk4, Pdzrn3, Penk, Pex11a, Pfkfb1, Pik3r1, Pla2g5, Pla2g7, Plbd1, Plekha7, Plekhf1, Plscr2, Pm20d1, Pnp, Rbp7, Polr3g,
Ppil1, Pramel27, Prps2, Prr33, Prss55, Prune2, Psma8, Ptchd3, Ptgds, Rab9, Rad51ap1, Ralgps2, Rasl10a, Rbfox1, Retnla, Rhd, Rhno1, Rhox12, Riok3, Rnase1, Rnf122, Rnls, Rplp1, Rragd, Rtl3,
Scarna17, Scd4, Scn4a, Sdhc, Sec31b, Serpina1c, Serpinb3b, Serpinb6b, Sfxn4, Sh2d1b1, Sh2d4a, Skint9, Slc15a2, Slc1a4, Slc22a3, Slc35f1, Slc46a2, Slc47a1, Slc4a3, Slc4a4, Smim5, Snora28, Snord104, Snord16a, Snord87,
Snrpe, Srgap1, Stc2, Stfa1, Stk39, Sult6b2, Sun3, Svs3b, Synj2, Taar3, Tango6, Tecrl, Tekt5, Tfdp2, Tmem144, Tmprss13, Tnfaip2, Trpm8, Tst, Ttc12, Ucp3, Ush1c, Vaultrc5, Vwa3a, Washc3,
Wdfy1, Wnk2, Xlr, Zc3h6, Zfp30, Zfp39, Zfp420, Zfp831, Zfp85, Zfp980, Zmat4
